Organism: Homo sapiens
Source: Harmonizome dataset LINCS L1000 CMAP Chemical Perturbation Consensus Signatures
Set type: small molecule perturbation
Association: gene-small molecule associations by differential expression of gene following small molecule perturbation
Measurement: gene expression by L1000 assay

Increased expression (16):
CCL2, CCL15, APPBP2, HES1, THUMPD2, SOX4, CEBPD, GAPDH, DYRK1A, EIF2B4, RELB, NCK2, SLC6A2, ARID4B, TIPARP, POLR3C

Decreased expression (18):
MTHFD2, EIF4EBP1, HSPA8, INSIG1, TUBA1B, SCD, NUCB2, SSR2, TUBB2A, TUBA1C, GLB1, HSPD1, SKP2, FADS1, NAP1L1, MSMO1, FDPS, ARPP19

Gene list: BRD-K65200617
